Organism: Homo sapiens
Source: Enrichr library RNAseq Automatic GEO Signatures Human
Set type: genes differentially expressed between conditions of a GEO RNA-seq study

Up-regulated or higher (250):
ABCA11P, ABCA2, ABITRAM, ACAA1, ACADVL, ACP5, ACSF3, AKAP8, ALOX5, ALPL, AMMECR1, ANKLE2, ANP32A, APH1A, ARAP1, ARHGAP19, ARHGEF2, ARRDC3, ASIC1, ASPHD2, ATP6V0B, AZI2, BET1L, BRWD1, BTK,
C1orf198, C6orf62, CAMK2G, CAMP, CCDC74A, CD37, CD63, CDC14A, CEACAM1, CERK, CHD3, CHD4, CHD6, CHLSN, CIMAP1B, CSNK1E, CTNND1, CTTN, CYB561A3, CYB5R2, CYP2E1, CYTH4, DAXX, DBN1, DCAF5,
DCLRE1C, DDHD2, DENND11, DENND3, DENND4B, DNAL1, DRAP1, DUSP12, EFHD2, EFNA3, ERLIN2, ERMN, ERVK3-1, EXT1, FADS3, FAM111A, FAM131A, FARP2, FBXO2, FBXO6, FCHSD2, FCRLB, FUBP3, FYB1, GCNT2,
GFPT1, GNG10, GOLGA2, GTPBP4, HERPUD1, HID1, HLA-B, HLA-C, HLA-DOB, HNRNPUL2-BSCL2, ID2, IFIT2, IFNGR2, IFT43, IFT54, IGLC2, IGLC5, IGLL5, INPP5E, INPPL1, ISG20, JADE2, KATNIP, KCNH2, KDM1A,
KDM3A, KDM5B, KDM6B, KDM7A, KIAA1191, KIF21B, KIF26B, KIFAP3, KLC4, KLHL12, KMT5B, LGALS9, LMO2, LRRC32, LRRC37A16P, LSP1, LY86, LYL1, MAGEA6, MAPK12, MBP, MCAM, MCL1, MDK, MEX3A,
MGLL, MNMIP1, MYO1G, NAA50, NAB2, NADSYN1, NFKBID, NKX6-3, NONOP2, NR1H3, NTNG2, ORMDL3, OTOF, OVOS2P, PARP9, PCK1, PCNX3, PDE1B, PDE9A, PDLIM2, PER2, PEX16, PGGHG, PHF11, PHPT1,
PICALM, PLOD3, PLXNA1, PLXNA3, PLXNB1, POFUT4, POLR2C, POMT1, POU2AF3, PPARA, PPFIBP2, PPP1R9B, PPP2CB, PRDX5, PRKCB, PRKD2, PRXL2B, PSEN2, PTDSS2, PTPN6, QTRT2, RALB, RGCC, RGS8, RIOK1,
RNF141, RNF216, RPL38, RXRB, SAMD9, SAMD9L, SAMHD1, SDHAP3, SEL1L, SEPTIN2, SERPINA9, SFT2D2, SGPL1, SGSM2, SH3BGRL3, SH3BP1, SIGLEC10, SIPA1, SLCO4A1, SMTNL1, SNAP23, SP110, SP140L, SPI1, SPOCK2,
SSBP3, STAT3, STAT6, SULT1A3, SYVN1, TAF1, TAF1C, TAP1, TBKBP1, TENT5C, TLE3, TM7SF2, TMEM109, TMEM131, TMEM132A, TMEM138, TMEM163, TMEM167B, TMEM43, TMEM59, TNFRSF13C, TNFRSF14, TNFSF15, TNK2, TNNI2,
TOR4A, TPCN2, TRIM21, TRIM22, TSPAN18, TSPAN9, TUBB3, TYMP, UCKL1, UMODL1, UNC119B, UNC93B1, USF1, USP46, VAMP8, VPREB3, VPS13D, VSIR, WNT10A, WSB1, ZFP36L1, ZFTA, ZNF516, ZNF664, ZNF767P

Down-regulated or lower (250):
SERPINB8, ACOT2, ADAM19, MAP7D2, XBP1, SGCB, GPR183, KCTD7, SLC1A4, CRYBG2, BCAS4, SFXN2, DIPK1A, GINS2, MTFR1, CMPK1, MREG, COL4A4, SERPINI1, FZD6, IDH2, FUCA2, FXYD5, CD1C, PTGER4,
BCAP29, FMOD, MROH2A, UBASH3B, SP9, F8A1, SCIMP, PDIA6, CDKN2C, SLC16A1, CAND2, ATP1B3, IL18, SLC25A53, PRUNE2, PHYHD1, MAP2K5, ELAPOR1, HLA-F, MEF2C, ADGRL1, AP3M2, STARD4, CUL1, USP53,
RNF125, PRR29, DYNLRB1, ATP2B4, STK38, ITPKA, CD9, CHN1, ARHGAP1, BRIP1, ZBED8, UGT8, C16orf54, AKIRIN1, KLHDC3, SPECC1L, RBMS3, GBA1, KLHL9, IKZF2, TCF12, MMRN1, XK, RABGAP1L, SDE2,
BPNT1, SQOR, AK5, MIXL1, JCHAIN, PEX6, IL12RB1, ST6GAL1, LIMS1, TFPI2, PTER, ADAM28, RP11-277P12.6, BICD1, SH3BGRL2, TRIP6, LRRC20, NIBAN3, LMO7, SYT11, DIS3L, TIPE2, CEBPZOS, COLEC11, ADARB1,
PDE4DIP, AREL1, PCED1B, ARAP2, PTPRD, ADK, PCDHGC4, ATP2A2, SYT13, HPSE, TSPAN13, LGALS8, CCDC141, DHCR24, MRC2, ELAPOR2, TP53INP1, MEIS1, TEC, TULP4, MAST2, ITGAL, SLC7A7, MAP2, ALPK1,
MICAL3, HLA-DMA, B3GALT2, ZNF786, ZBTB10, HSD17B4, CARD6, EPHA3, CCDC54, ZNF217, RTN4, CHMP7, HSDL2, RP11-435F17.3, FLI1, MAP2K1, SMIM14, KATNAL2, NLRC3, PBX3, KCTD19, CD80, BTLA, SESN3, ALDH1A3,
DTHD1, TRAM2, TANK, AFF2, ELOVL4, POU4F1, NANS, USP40, NKIRAS2, HIVEP2, KHDC1, TAF9B, NR1I2, ANK2, NR3C2, TNKS, ABCB1, TPCN1, CTXN3, DYNLL2, DDA1, TBC1D31, SMAD1, HSPB1, CLIP2,
TTN, UBQLN2, CRTAM, RP11-347C12.3, MORF4L1, LRRN3, GPR22, CADM1, MYBPC1, NIPAL2, CAMK4, LY96, HPRT1, MT-ND1, PLAGL2, CD24, ZBTB38, C3AR1, KLRC1, KLRC4-KLRK1, ARL14, CGAS, ILRUN, PCYT1B, SIK3,
ANKRD30B, MORF4L2, HIF1A, ERBB4, SS18, COPS6, SLC9B2, TRIM69, UBTD2, MICB, GTF2H1, HLA-E, ARL15, GPR65, NEK9, DESI2, JOSD1, NUDT19, TSPAN5, CROT, S1PR2, NCF4, PALM2AKAP2, RDX, PLIN2,
ERP29, PSPH, NINJ2, IGKV1D-8, NEIL3, ARHGEF6, RTBDN, CSF2RB, GNE, SYNE2, SEPTIN11, CAB39L, TFDP2, AP000949.1, ADA2, TRAC, SELL, HINT1, MSR1, PROSER1, PMAIP1, SYTL2, HSD17B10, CD69, IL21R

Gene set: Lymphoma Induced Lsd1 Depletion GSE106416 1
Study: GSE106416
